Organism: Rattus norvegicus
Source: Enrichr library TG GATES 2020
Set type: genes differentially expressed in rat or human cells and tissues after a compound
Resource: https://toxico.nibiohn.go.jp/english/

Genes (70):
- Ablim3 (actin binding LIM protein family, member 3)
- Acly (ATP citrate lyase)
- Acot1 (acyl-CoA thioesterase 1)
- Acot2 (acyl-CoA thioesterase 2)
- Acot3 (acyl-CoA thioesterase 3)
- Acot4 (acyl-CoA thioesterase 4)
- Acy3 (aminoacylase 3)
- Aig1 (androgen-induced 1)
- Aldh1a1 (aldehyde dehydrogenase 1 family, member A1)
- Bdh2 (3-hydroxybutyrate dehydrogenase 2)
- Capn5 (calpain 5)
- Ccn5 (cellular communication network factor 5)
- Chchd6 (coiled-coil-helix-coiled-coil-helix domain containing 6)
- Cib2 (calcium and integrin binding family member 2)
- Cimap1b (ciliary microtubule associated protein 1B)
- Col8a1 (collagen type VIII alpha 1 chain)
- Crat (carnitine O-acetyltransferase)
- Crot (carnitine O-octanoyltransferase)
- Cstpp1 (centriolar satellite-associated tubulin polyglutamylase complex regulator 1)
- Cyfip2 (cytoplasmic FMR1 interacting protein 2)
- Cyp4a1 (cytochrome P450, family 4, subfamily a, polypeptide 1)
- Cyp4a3 (cytochrome P450, family 4, subfamily a, polypeptide 3)
- Ddhd1 (DDHD domain containing 1)
- Decr1 (2,4-dienoyl-CoA reductase 1)
- Dhrs7 (dehydrogenase/reductase 7)
- Dusp1 (dual specificity phosphatase 1)
- Ech1 (enoyl-CoA hydratase 1)
- Eci1 (enoyl-CoA delta isomerase 1)
- Ehhadh (enoyl-CoA hydratase and 3-hydroxyacyl CoA dehydrogenase)
- Elovl6 (ELOVL fatty acid elongase 6)
- Epha2 (Eph receptor A2)
- Esm1 (endothelial cell-specific molecule 1)
- Ethe1 (ETHE1, persulfide dioxygenase)
- Fan1 (FANCD2 and FANCI associated nuclease 1)
- Fasn (fatty acid synthase)
- Fnbp4 (formin binding protein 4)
- Gadl1 (glutamate decarboxylase-like 1)
- Gde1 (glycerophosphodiester phosphodiesterase 1)
- Gldc (glycine decarboxylase)
- Gstp3 (glutathione S-transferase pi 3)
- Hdc (histidine decarboxylase)
- Hsd17b6 (hydroxysteroid (17-beta) dehydrogenase 6)
- Hsdl2 (hydroxysteroid dehydrogenase like 2)
- Hspb1 (heat shock protein family B (small) member 1)
- Ier2 (immediate early response 2)
- Jun (Jun proto-oncogene, AP-1 transcription factor subunit)
- LOC102551211
- Lrrn4 (leucine rich repeat neuronal 4)
- Mfap3 (microfibril associated protein 3)
- Nat8 (N-acetyltransferase 8)
- Nupr1 (nuclear protein 1, transcriptional regulator)
- Olr59 (olfactory receptor 59)
- Parp4 (poly (ADP-ribose) polymerase family, member 4)
- Pbsn (probasin)
- Pklr (pyruvate kinase L/R)
- Pnpla3 (patatin like domain 3, 1-acylglycerol-3-phosphate O-acyltransferase)
- Rcan2 (regulator of calcineurin 2)
- Rdh5 (retinol dehydrogenase 5)
- Rgs4 (regulator of G-protein signaling 4)
- Rgs5 (regulator of G-protein signaling 5)
- Rragd (Ras-related GTP binding D)
- Sat2 (spermidine/spermine N1-acetyltransferase family member 2)
- Serpina7 (serpin family A member 7)
- Slc2a5 (solute carrier family 2 member 5)
- Tifa (TRAF-interacting protein with forkhead-associated domain)
- Tkfc (triokinase and FMN cyclase)
- Tspyl4 (TSPY-like 4)
- Ubxn8 (UBX domain protein 8)
- Vnn1 (vanin 1)
- Vwa8 (von Willebrand factor A domain containing 8)

Gene set: 24hr valproic acid
